CPC008 A375 6H-ncgc00181061-03-10.0
Homo sapiens, Enrichr library LINCS L1000 Chem Pert

Set type: genes differentially expressed after treatment with a drug or compound
Resource: https://clue.io/

Up-regulated or higher (18):
FAM149B1, PCM1, GNRHR, IDH2, SLC35F2, CDC42SE1, CYB5B, CAMSAP1, PAIP1, CEACAM5, ST6GAL1, CCDC25, ATXN7L1, ARIH1, PGRMC1, CTDSPL, DYNC2LI1, ATP9A

Down-regulated or lower (35):
ABR, ARG2, B9D2, BCKDHB, DCSTAMP, DDX31, DTX2, EPHX2, FSD1, HUS1, IFNGR1, IFNW1, IFT81, IL12A, ITCH, ITGB5, ITPR1, KERA, KIAA0509, KIF22, NAV2, NCAPD2, NR0B2, NR2E3, NRP1,
NTRK2, PRKCI, PSD4, PVALB, PVR, RNF34, SEC63, SIGLEC8, SPICE1, UCP3
